Organism: Homo sapiens
Source: Harmonizome dataset Tahoe Therapeutics Tahoe 100M Perturbation Atlas
Set type: drug perturbation
Association: gene-drug perturbation associations by differential expression of gene following drug perturbation
Measurement: gene expression by RNA-seq

Increased expression (100):
- NAMPT (nicotinamide phosphoribosyltransferase)
- HSP90B1 (heat shock protein 90 beta family member 1)
- HIF1A (hypoxia inducible factor 1 subunit alpha)
- GPRC5A (G protein-coupled receptor class C group 5 member A)
- ELL2 (elongation factor for RNA polymerase II 2)
- FAM13A (family with sequence similarity 13 member A)
- AKAP12 (A-kinase anchoring protein 12)
- SMAD3 (SMAD family member 3)
- RICTOR (RPTOR independent companion of MTOR complex 2)
- KDM3A (lysine demethylase 3A)
- GOLGA4 (golgin A4)
- OGA (O-GlcNAcase)
- PCBP2 (poly(rC) binding protein 2)
- RBM39 (RNA binding motif protein 39)
- ATP13A3 (ATPase 13A3)
- KDM2A (lysine demethylase 2A)
- LOX (lysyl oxidase)
- ERO1A (endoplasmic reticulum oxidoreductase 1 alpha)
- HSPA5 (heat shock protein family A (Hsp70) member 5)
- UBR5 (ubiquitin protein ligase E3 component n-recognin 5)
- HSP90AB1 (heat shock protein 90 alpha family class B member 1)
- PDK3 (pyruvate dehydrogenase kinase 3)
- CTNND1 (catenin delta 1)
- UBA6 (ubiquitin like modifier activating enzyme 6)
- BASP1 (brain abundant membrane attached signal protein 1)
- SPAG9 (sperm associated antigen 9)
- ZNF292 (zinc finger protein 292)
- FNDC3B (fibronectin type III domain containing 3B)
- NGLY1 (N-glycanase 1)
- LMAN1 (lectin, mannose binding 1)
- ITGB1 (integrin subunit beta 1)
- RAB8B (RAB8B, member RAS oncogene family)
- SOD2 (superoxide dismutase 2)
- P4HA1 (prolyl 4-hydroxylase subunit alpha 1)
- USP3 (ubiquitin specific peptidase 3)
- ESYT2 (extended synaptotagmin 2)
- XPO1 (exportin 1)
- SBF2 (SET binding factor 2)
- HNRNPA1 (heterogeneous nuclear ribonucleoprotein A1)
- PRELID2 (PRELI domain containing 2)
- PIK3C2A (phosphatidylinositol-4-phosphate 3-kinase catalytic subunit type 2 alpha)
- PJA2 (praja ring finger ubiquitin ligase 2)
- FBXL13 (F-box and leucine rich repeat protein 13)
- HSPD1 (heat shock protein family D (Hsp60) member 1)
- FHIP1A (FHF complex subunit HOOK interacting protein 1A)
- PLOD2 (procollagen-lysine,2-oxoglutarate 5-dioxygenase 2)
- YEATS2 (YEATS domain containing 2)
- KIF5B (kinesin family member 5B)
- RIOK3 (RIO kinase 3)
- SRP54 (signal recognition particle 54)
- PRRC2C (proline rich coiled-coil 2C)
- KLF7 (KLF transcription factor 7)
- FLNB (filamin B)
- HELZ (helicase with zinc finger)
- KANSL1 (KAT8 regulatory NSL complex subunit 1)
- COG5 (component of oligomeric golgi complex 5)
- CD109 (CD109 molecule)
- RUNX1 (RUNX family transcription factor 1)
- PTPN14 (protein tyrosine phosphatase non-receptor type 14)
- PARP8 (poly(ADP-ribose) polymerase family member 8)
- BIRC6 (baculoviral IAP repeat containing 6)
- WAC (WW domain containing adaptor with coiled-coil)
- MARCHF6 (membrane associated ring-CH-type finger 6)
- RBPJ (recombination signal binding protein for immunoglobulin kappa J region)
- DPYSL3 (dihydropyrimidinase like 3)
- KMT2C (lysine methyltransferase 2C)
- CNOT2 (CCR4-NOT transcription complex subunit 2)
- ANXA1 (annexin A1)
- ARHGAP5 (Rho GTPase activating protein 5)
- MINDY2 (MINDY lysine 48 deubiquitinase 2)
- MYOF (myoferlin)
- SLTM (SAFB like transcription modulator)
- NPEPPS (aminopeptidase puromycin sensitive)
- ARRDC3 (arrestin domain containing 3)
- MXI1 (MAX interactor 1, dimerization protein)
- AKAP9 (A-kinase anchoring protein 9)
- EIF3B (eukaryotic translation initiation factor 3 subunit B)
- DSCAM (DS cell adhesion molecule)
- TAF1D (TATA-box binding protein associated factor, RNA polymerase I subunit D)
- PIAS2 (protein inhibitor of activated STAT 2)
- SLC6A6 (solute carrier family 6 member 6)
- PFKP (phosphofructokinase, platelet)
- FOXO3 (forkhead box O3)
- PHIP (PHIP subunit of CUL4-Ring ligase complex)
- TNKS (tankyrase)
- NBAS (NBAS subunit of NRZ tethering complex)
- RNF149 (ring finger protein 149)
- UBE2O (ubiquitin conjugating enzyme E2 O)
- TPR (translocated promoter region, nuclear basket protein)
- OTUD7B (OTU deubiquitinase 7B)
- USP37 (ubiquitin specific peptidase 37)
- BZW1 (basic leucine zipper and W2 domains 1)
- PTPRR (protein tyrosine phosphatase receptor type R)
- RLF (RLF zinc finger)
- SLC38A1 (solute carrier family 38 member 1)
- UGCG (UDP-glucose ceramide glucosyltransferase)
- MYH9 (myosin heavy chain 9)
- PDIA4 (protein disulfide isomerase family A member 4)
- CANX (calnexin)
- NIPBL (NIPBL cohesin loading factor)

Decreased expression (100):
GAPDH, CDH13, TMSB10, NRG1, CAMK1D, SDK1, IGFBP3, HMGA2, GLCCI1, RABGEF1, FN1, ITPR1, TIMP1, MTSS1, TPT1, DPYD, FTL, VIM, IFI6, RPL35A, MSRB3, AGAP1, PITPNC1, CXCL8, ENO2,
HMGA1, P4HB, SIPA1L1, EXT1, PHLDA1, AADAC, PKM, RPLP1, PSD3, RPS29, ZSWIM6, SERPINE2, CUX1, HLA-B, PDE4D, DDIT3, RPS6, SEPTIN9, LOC102724023, TFPI2, B2M, CLMP, RPS8, CDK14, PRRX1,
TRPS1, IFITM3, RPL31, APBB2, ZNF804A, ANTXR2, PMEPA1, RASAL2, EGR1, NHS, IFI44L, EDIL3, PLEKHA5, NLK, RAI14, MAML3, MAGI2, GNB1, VEGFA, ASH1L, TPST1, IFI27, HM13, RPL28, ERN1,
INTS6, NRP1, BTG1, RPS19, RPS11, MECOM, DIAPH2, WLS, FBN1, RPS23, CLIC4, COL7A1, ATG7, SLC38A2, UBE2E2, ARL4C, IFITM1, RSU1, NAV1, RPS13, F3, GREB1L, IL1B, ITGB3, DST

Gene set: Carbidopa (monohydrate)_NCI-H1792
Carbidopa (monohydrate) perturbation in NCI-H1792 cell line (Tahoe Therapeutics)
